Organism: Homo sapiens
Source: Enrichr library LINCS L1000 Chem Pert Consensus Sigs
Set type: genes differentially expressed after treatment with a drug or compound
Resource: https://maayanlab.cloud/sigcom-lincs/#/Download

Up-regulated or higher (245):
KRT23, SELP, FAM131A, LHFPL6, LUM, REEP1, TAOK3, KIFC1, CASP2, PDLIM5, GSTT1, THEM6, HEY1, TM4SF1, SCGB1D2, IGFBP5, EXOSC4, RNF144A, SPINK2, ICAM2, WEE1, KDSR, PRR7, EDNRA, NID1,
LAMP3, RNASE1, NDRG4, IL1RAP, SFTPA2, AIF1, PTGES, TOMM34, CYB561, CNN3, ISG15, ALCAM, MGLL, TFPI, CORO1A, EGLN3, LMO3, LRIG1, CUEDC1, LMNB1, TUBA1A, REPIN1, GIMAP4, DAXX, SELENOP,
NCAPD3, GATA3, PTP4A3, SP110, WFDC1, NFIB, RNASE6, MAP2, PSMD2, SOX9, OAS2, AXL, SLC35E3, ZNF652, SRC, CENPU, TNFSF10, CRIP1, DOK5, NAA50, TIMM8B, SCRG1, RFC2, SORL1, LDLR,
AASDHPPT, MPZL2, DNMT1, NPAS2, MSH6, CHODL, TRPS1, GRIA2, ASAP1, LGALS1, TGM2, TYMS, ADAT1, MGP, DPP4, PRDX2, CDH5, MCM2, CDC45, TESC, UQCRH, VWF, TACC3, MT1M, CPM,
CRK, KCNQ2, SQLE, HEY2, DEFB1, SERPINA5, SERPINA3, IFIT3, EDN1, SLC2A4RG, RGS5, FJX1, CSE1L, CCDC86, CCNF, GNAS, A2M, TMEM51, CARMIL1, CHMP4A, CDH6, EMP2, CAMK2N1, TACSTD2, OAS3,
E2F2, SCGB2A1, FASTKD5, ACTB, BAZ1A, DHCR7, TJP2, F2R, GUCY1A1, PSTPIP2, GINS2, AQP4, MSMO1, CD93, DLK1, SUV39H1, RRM2, LYPD1, ASRGL1, ATG3, CCDC47, TROAP, UCP2, ACAT2, NUSAP1,
DEPP1, IGF2BP3, SELL, MCTP1, YWHAB, FXYD6, MRPL23, CHST12, IFIT1, VCL, GPR37, NRIP1, KHDRBS3, MDK, MANSC1, IFIT5, SRI, NPY1R, SPARCL1, LPL, ADGRF5, PUF60, PPIF, PRKAR2B, SMARCA1,
G0S2, YTHDF1, EPN2, GUCY1B1, RBMS1, SFTPC, IFI6, CYP4B1, IFI44L, HERC6, FOXF1, KRT19, GLI2, DTL, HNMT, FGG, GPM6B, RFC3, GREB1, NHP2, GRB14, OAS1, PALMD, PRPF6, ZW10,
DKK1, GINS1, GMPR, USP18, PMEPA1, RTN1, NKAPD1, CX3CL1, MCM6, EIF5A, FEN1, SORD, LY6E, PRKX, RSAD2, PHACTR4, POLE2, PLA1A, PEG3, CDC42EP4, RGS19, DENND5A, PDZD2, USP13, NR2F2,
CBR3, HERC5, ZYX, CYP51A1, FADS2, MECOM, CDCA4, DSN1, PROM1, BEX1, LIMS1, FADS1, RBP1, OGFOD1, MX1, ZNF512B, NME4, ARHGDIB, OLFM1, CYC1

Down-regulated or lower (245):
ACOT9, ACOX2, ADCY9, AKAP9, AKR1A1, ALDH1A1, ALDH2, ALDOB, AOC1, AOPEP, ARHGEF10, ARL14, ASNS, ASS1, ATF3, ATP6V1B2, BASP1, BCL2A1, BIK, BLNK, BSG, BTN3A3, CA9, CALCOCO2, CAPN3,
CCDC28A, CCPG1, CD320, CD44, CD79A, CDC20, CDH1, CDH3, CDHR5, CDK5R1, CDK5RAP3, CDKN1A, CEACAM6, CHI3L1, CITED2, CLIC3, COL16A1, CRABP2, CRISP3, CRYAB, CSTA, CTSB, CTSK, CXCL1, CXCL5,
CXCL6, CXCL8, CYP27B1, DACT1, DCTN6, DDIT3, DDIT4, DNAJB6, DNAJB9, DSE, DUSP2, DYNC1LI2, DYNLT1, EGR1, EIF5, EML3, ENO2, ENPP2, EPS8L2, ETHE1, FAM13A, FAP, FBN2, FBP1, FCGBP,
FGGY, FKBP11, FOCAD, FOXO4, GALNT12, GALNT3, GAS1, GCH1, GFPT1, GLDC, GLRX, GOLGA8A, GOLGA8H, GREM1, GSDMB, HBB, HDC, HEPH, HERPUD1, HLA-DMA, HLA-DMB, HMGN3, HP, HSD17B11, HSPA2,
HSPA6, HSPA8, ID3, IGFBP2, IGFBP6, IKZF1, IL32, IMPA1, IPO13, IRF4, IRS2, JMJD6, KCTD5, KLHDC2, KRT16, LOX, LOXL2, LPCAT4, LRP2, LUC7L3, MAGEA3, MAGEA6, MAP7, MBNL2, MET,
MFAP5, MICAL2, MICALL1, MMP1, MMP3, MS4A1, MUC2, MUC5B, MZB1, NDRG1, NFIL3, NQO1, NRN1, NVL, OGA, PAN2, PAX5, PBXIP1, PCCA, PCK1, PDGFRL, PEG10, PFKM, PGGHG, PI3,
PILRB, PLAUR, PLBD1, PLEKHB1, PLS3, PMP22, POF1B, PPL, PRUNE2, PSCA, PTER, PTGS2, RABAC1, RARRES1, RBL2, RCBTB2, REG1A, RFX5, RGS13, RGS16, RGS2, RIMS3, RNH1, ROGDI, RRAS2,
S100A12, S100A8, S100A9, S100P, SAT1, SCG5, SCRN1, SEL1L3, SELENBP1, SELENOT, SEMA3C, SERPINA1, SERPINE2, SERPINF1, SESN1, SGCB, SGCE, SGK1, SIK1, SLC16A1, SLC25A14, SLC2A3, SLC31A2, SLC36A1, SLC38A1,
SLC39A14, SPINT2, SPON2, STK26, STUB1, STXBP2, SUN1, TAGLN, TCN1, TES, TFF1, TFF2, TGDS, TJP1, TMEM243, TMEM45A, TMSB15A, TNFRSF11B, TNFRSF25, TNFSF13, TNS3, TPM2, TPO, TPSAB1, TPSB2,
TRAF3IP2, TRAPPC6A, TSC2, TSPAN1, TUFT1, TULP4, TWIST1, TXNIP, UAP1, UGT2B17, VAMP1, VEGFA, VLDLR, VNN1, WT1, XK, XPO7, ZNF266, ZNF331, ZNF423

Gene list: Picrotoxin
